CPC006 MCF7 24H-blebbistatin-40.0
Homo sapiens, Enrichr library LINCS L1000 Chem Pert

Set type: genes differentially expressed after treatment with a drug or compound
Resource: https://clue.io/

Up-regulated or higher (10):
HESX1 BLOC1S1 GATD3 DHRS9 APOE BLNK STK10 FBXO11 KRT31 DOCK5

Down-regulated or lower (18):
- ACOX1 (acyl-CoA oxidase 1)
- ADAMTS7 (ADAM metallopeptidase with thrombospondin type 1 motif 7)
- ADK (adenosine kinase)
- ATP1B1 (ATPase Na+/K+ transporting subunit beta 1)
- ATXN2L (ataxin 2 like)
- BEX4 (brain expressed X-linked 4)
- CCL5 (C-C motif chemokine ligand 5)
- CTTN (cortactin)
- EHMT1 (euchromatic histone lysine methyltransferase 1)
- GFRA3 (GDNF family receptor alpha 3)
- GINS3 (GINS complex subunit 3)
- LMF2 (lipase maturation factor 2)
- NFIL3 (nuclear factor, interleukin 3 regulated)
- NPHS1 (NPHS1 adhesion molecule, nephrin)
- PGAM1 (phosphoglycerate mutase 1)
- PRPF4 (pre-mRNA splicing tri-snRNP complex factor PRPF4)
- SATB1 (SATB homeobox 1)
- SIGLEC8 (sialic acid binding Ig like lectin 8)
